Set: Palmatine (chloride)_A549
Species: Homo sapiens
Database: Harmonizome dataset Tahoe Therapeutics Tahoe 100M Perturbation Atlas
Description: Palmatine (chloride) perturbation in A549 cell line (Tahoe Therapeutics)
Set type: drug perturbation
Association: gene-drug perturbation associations by differential expression of gene following drug perturbation
Measurement: gene expression by RNA-seq

Increased expression (100):
CRIM1, ANXA2, GAPDH, ARHGAP26, KYNU, HNRNPA2B1, TBC1D8, IMMP2L, PITPNC1, RPS2, ZSWIM6, HSP90AB1, ALCAM, PPP1R15A, ATP2B1, CEMIP, STC1, MCL1, PLOD2, PCBP2, HSP90AA1, TM4SF1, ABL2, FAM107B, VCL,
HIVEP2, ITGB1, SRGAP1, WWOX, TGM2, PDLIM5, RFFL, AXL, LDHA, ARIH1, SEPTIN9, HNRNPA1, RHCG, GRAMD1B, SMURF2, CXCL8, APLP2, EEF1G, EPAS1, EXT1, HSPA8, CXCL5, CMIP, NR3C1, MSN,
RPL13A, LMO7, DNAJC5, BPTF, FAT1, WWC1, ELL2, RPL7, BMP6, HSPD1, FLNA, AKAP13, VMP1, INTS6, DCBLD2, PDE10A, RPS8, DOCK4, NFKBIA, EEF1A1, RPLP0, LRRFIP1, TOP2A, TJP1, SH3KBP1,
BRD2, POTEF, BNIP3L, NCEH1, MYH9, UBASH3B, SEMA3C, SQSTM1, NPAS2, ST3GAL1, TPM3, FERMT2, GPATCH2L, CENPF, SMYD3, BIRC3, SPTAN1, NFKB1, ENO1, KANK1, PRKDC, SHB, RTN4, BTBD10, SET

Decreased expression (100):
- TMSB10 (thymosin beta 10)
- NDRG1 (N-myc downstream regulated 1)
- IGFBP3 (insulin like growth factor binding protein 3)
- SERPINE1 (serpin family E member 1)
- IGFBP4 (insulin like growth factor binding protein 4)
- CA12 (carbonic anhydrase 12)
- PAPPA (pappalysin 1)
- RIN2 (Ras and Rab interactor 2)
- AHNAK (AHNAK nucleoprotein)
- PTPRJ (protein tyrosine phosphatase receptor type J)
- RNF213 (ring finger protein 213)
- AKR1C2 (aldo-keto reductase family 1 member C2)
- EHBP1 (EH domain binding protein 1)
- MT1X (metallothionein 1X)
- ANXA4 (annexin A4)
- PARP14 (poly(ADP-ribose) polymerase family member 14)
- TNS3 (tensin 3)
- USP3 (ubiquitin specific peptidase 3)
- RPS19 (ribosomal protein S19)
- FLNB (filamin B)
- AUTS2 (activator of transcription and developmental regulator AUTS2)
- RRBP1 (ribosome binding protein 1)
- ABTB3 (ankyrin repeat and BTB domain containing 3)
- MDM2 (MDM2 proto-oncogene)
- DAPK1 (death associated protein kinase 1)
- ZMYND8 (zinc finger MYND-type containing 8)
- EFNA5 (ephrin A5)
- BHLHE40 (basic helix-loop-helix family member e40)
- ATP1B1 (ATPase Na+/K+ transporting subunit beta 1)
- SEMA4B (semaphorin 4B)
- GRB10 (growth factor receptor bound protein 10)
- RAI14 (retinoic acid induced 14)
- H1-0 (H1.0 linker histone)
- ZBTB20 (zinc finger and BTB domain containing 20)
- EIF1 (eukaryotic translation initiation factor 1)
- ERO1A (endoplasmic reticulum oxidoreductase 1 alpha)
- NCOA7 (nuclear receptor coactivator 7)
- IGF1R (insulin like growth factor 1 receptor)
- FTL (ferritin light chain)
- AKAP12 (A-kinase anchoring protein 12)
- CD55 (CD55 molecule (Cromer blood group))
- KDM3A (lysine demethylase 3A)
- HIF1A (hypoxia inducible factor 1 subunit alpha)
- TMSB4X (thymosin beta 4 X-linked)
- AKT3 (AKT serine/threonine kinase 3)
- NPEPPS (aminopeptidase puromycin sensitive)
- SLC35F3 (solute carrier family 35 member F3)
- CP (ceruloplasmin)
- ABCA1 (ATP binding cassette subfamily A member 1)
- PRKCA (protein kinase C alpha)
- S100A10 (S100 calcium binding protein A10)
- FAM13A (family with sequence similarity 13 member A)
- PCSK5 (proprotein convertase subtilisin/kexin type 5)
- PCED1B (PC-esterase domain containing 1B)
- PHF21A (PHD finger protein 21A)
- PTMA (prothymosin alpha)
- SCD (stearoyl-CoA desaturase)
- COXFA4L3 (cytochrome c oxidase associated subunit FA4L3)
- EPS8 (EGFR pathway substrate 8, signaling adaptor)
- PTPRM (protein tyrosine phosphatase receptor type M)
- MAP1B (microtubule associated protein 1B)
- KLF6 (KLF transcription factor 6)
- TCF12 (transcription factor 12)
- PARP4 (poly(ADP-ribose) polymerase family member 4)
- SOD2 (superoxide dismutase 2)
- ABCC3 (ATP binding cassette subfamily C member 3)
- DNAAF9 (dynein axonemal assembly factor 9)
- TRIO (trio Rho guanine nucleotide exchange factor)
- RGS17 (regulator of G protein signaling 17)
- NFAT5 (nuclear factor of activated T cells 5)
- SBF2 (SET binding factor 2)
- AP3B1 (adaptor related protein complex 3 subunit beta 1)
- DDX60L (DExD/H-box 60 like)
- RPL32 (ribosomal protein L32)
- SLC38A1 (solute carrier family 38 member 1)
- DENND4C (DENN domain containing 4C)
- RPS24 (ribosomal protein S24)
- HSPA5 (heat shock protein family A (Hsp70) member 5)
- DENND5B (DENN domain containing 5B)
- ZFP36L1 (ZFP36 like 1 zinc finger CCCH-type)
- PDE4B (phosphodiesterase 4B)
- TRPM7 (transient receptor potential cation channel subfamily M member 7)
- TPM1 (tropomyosin 1)
- LAMB3 (laminin subunit beta 3)
- SLC25A37 (solute carrier family 25 member 37)
- FMNL2 (formin like 2)
- AGFG1 (ArfGAP with FG repeats 1)
- KCTD9 (potassium channel tetramerization domain containing 9)
- NRP1 (neuropilin 1)
- AHNAK2 (AHNAK nucleoprotein 2)
- CLMN (calmin)
- GPCPD1 (glycerophosphocholine phosphodiesterase 1)
- ANKRD11 (ankyrin repeat domain 11)
- TKT (transketolase)
- ETV6 (ETS variant transcription factor 6)
- MXI1 (MAX interactor 1, dimerization protein)
- NCOR1 (nuclear receptor corepressor 1)
- FBXL2 (F-box and leucine rich repeat protein 2)
- RIGI (RNA sensor RIG-I)
- ASAP1 (ArfGAP with SH3 domain, ankyrin repeat and PH domain 1)
